# LJP007 MCF7 24H-masitinib-10

Organism: Homo sapiens
Source: Enrichr library LINCS L1000 Chem Pert
Set type: genes differentially expressed after treatment with a drug or compound
Resource: https://clue.io/

Up-regulated or higher (50):
AQP3 BACE2 BHLHE40 CASP10 CD44 CDC42EP3 CFD CXCL1 CXCL6 DDIT4 DKK1 DUOX2 DUSP3 DUSP4 DUSP5 EPHA2 EPHA3 FABP7 FGFR2 FHL2 GDF15 GSTM3 H2AC6 IGHM IGKC
IGKV1-5 IGKV4-1 IGL JAG1 JCHAIN KAZN LCN2 LDLR MMP7 MXI1 MYC NAV2 NRIP1 OLFM4 PCK2 PLAU PSAT1 RNASE1 S100P SCYL3 SIK1 SRGN TM4SF1 UBE3B UGCG

Down-regulated or lower (25):
- AGT (angiotensinogen)
- ATF5 (activating transcription factor 5)
- CA12 (carbonic anhydrase 12)
- CA2 (carbonic anhydrase 2)
- CCDC86 (coiled-coil domain containing 86)
- CCNE2 (cyclin E2)
- CILP (cartilage intermediate layer protein)
- FBXL12 (F-box and leucine rich repeat protein 12)
- FEN1 (flap structure-specific endonuclease 1)
- FTH1 (ferritin heavy chain 1)
- GRWD1 (glutamate rich WD repeat containing 1)
- H2AX (H2A.X variant histone)
- HSPA1A (heat shock protein family A (Hsp70) member 1A)
- IGFBP5 (insulin like growth factor binding protein 5)
- MGAT2 (alpha-1,6-mannosyl-glycoprotein 2-beta-N-acetylglucosaminyltransferase)
- NAT1 (N-acetyltransferase 1)
- NDRG1 (N-myc downstream regulated 1)
- PCNA (proliferating cell nuclear antigen)
- PDLIM1 (PDZ and LIM domain 1)
- PRDX2 (peroxiredoxin 2)
- RGCC (regulator of cell cycle)
- RUNX1T1 (RUNX1 partner transcriptional co-repressor 1)
- SLC4A4 (solute carrier family 4 member 4)
- SYNE3 (spectrin repeat containing nuclear envelope family member 3)
- TYRP1 (tyrosinase related protein 1)
